Organism: Homo sapiens
Source: Harmonizome dataset LINCS L1000 CMAP Signatures of Differentially Expressed Genes for Small Molecules
Set type: small molecule perturbation
Association: gene-small molecule associations by differential expression of gene following small molecule perturbation
Measurement: gene expression by L1000 assay

Increased expression (64):
1060P11.3, ABAT, AFP, AGT, AHSG, AMACR, AMDHD2, ANO10, ANPEP, APOA2, APOB, APOC1, APOC3, APOM, ARG1, ATP2B1, BEX4, C5, CEACAM5, CEBPA, CFB, CLU, DACH1, DDC, DHRS1,
EPHX2, ERBB2, ERBB3, FABP1, FAM117A, FGB, FGG, GALNT3, GAS1, GLUL, GPRC5B, GSTA1, HMGCS2, HMOX1, HP, ID2, IGFBP2, IRS2, KLK5, KNG1, LAMP2, LYPD1, MAN1C1, NUPR1, PBLD,
PCP4, PDZK1IP1, PHGDH, RAMP1, RPS4Y1, RUBCNL, SCG5, SELENBP1, SERPINA1, ST6GAL1, TMT1A, UGT2B15, UGT2B28, VAT1

Decreased expression (58):
- SLC5A6 (solute carrier family 5 member 6)
- IFI44L (interferon induced protein 44 like)
- TFPI (tissue factor pathway inhibitor)
- ITGA6 (integrin subunit alpha 6)
- ICAM2 (intercellular adhesion molecule 2)
- S100P (S100 calcium binding protein P)
- AKAP12 (A-kinase anchoring protein 12)
- CCDC86 (coiled-coil domain containing 86)
- IGKC (immunoglobulin kappa constant)
- PHLDA2 (pleckstrin homology like domain family A member 2)
- ICAM1 (intercellular adhesion molecule 1)
- KRT14 (keratin 14)
- LDHB (lactate dehydrogenase B)
- CCN2 (cellular communication network factor 2)
- SDF2L1 (stromal cell derived factor 2 like 1)
- TM4SF1 (transmembrane 4 L six family member 1)
- NRN1 (neuritin 1)
- SPARCL1 (SPARC like 1)
- DUSP6 (dual specificity phosphatase 6)
- TFPI2 (tissue factor pathway inhibitor 2)
- TIMP1 (TIMP metallopeptidase inhibitor 1)
- NEDD9 (neural precursor cell expressed, developmentally down-regulated 9)
- FBN1 (fibrillin 1)
- PITPNC1 (phosphatidylinositol transfer protein cytoplasmic 1)
- CCND1 (cyclin D1)
- NFIB (nuclear factor I B)
- TCFL5 (transcription factor like 5)
- SLCO4A1 (solute carrier organic anion transporter family member 4A1)
- COL3A1 (collagen type III alpha 1 chain)
- EFHD1 (EF-hand domain family member D1)
- IL27RA (interleukin 27 receptor subunit alpha)
- COL6A3 (collagen type VI alpha 3 chain)
- INPP1 (inositol polyphosphate-1-phosphatase)
- NEBL (nebulette)
- GOLT1B (golgi transport 1B)
- MEF2C (myocyte enhancer factor 2C)
- IER3 (immediate early response 3)
- GPRC5A (G protein-coupled receptor class C group 5 member A)
- ANXA1 (annexin A1)
- SRGN (serglycin)
- CEMIP2 (cell migration inducing hyaluronidase 2)
- PHLDA1 (pleckstrin homology like domain family A member 1)
- RECQL (RecQ like helicase)
- MAOB (monoamine oxidase B)
- LMCD1 (LIM and cysteine rich domains 1)
- ITGB5 (integrin subunit beta 5)
- MYC (MYC proto-oncogene, bHLH transcription factor)
- GNG11 (G protein subunit gamma 11)
- KRT19 (keratin 19)
- ITPR1 (inositol 1,4,5-trisphosphate receptor type 1)
- EBNA1BP2 (EBNA1 binding protein 2)
- KRT18 (keratin 18)
- MICAL2 (microtubule associated monooxygenase, calponin and LIM domain containing 2)
- CD36 (CD36 molecule (CD36 blood group))
- DSG2 (desmoglein 2)
- TGFBR2 (transforming growth factor beta receptor 2)
- ADGRF5 (adhesion G protein-coupled receptor F5)
- GEM (GTP binding protein overexpressed in skeletal muscle)

Gene list: BRD-K05804044_AZ-628_HEPG2_24_h_0.04_um
